# Diammonium Glycyrrhizinate_H4

Organism: Homo sapiens
Source: Harmonizome dataset Tahoe Therapeutics Tahoe 100M Perturbation Atlas
Set type: drug perturbation
Association: gene-drug perturbation associations by differential expression of gene following drug perturbation
Measurement: gene expression by RNA-seq

Diammonium Glycyrrhizinate perturbation in H4 cell line (Tahoe Therapeutics)

Increased expression (100):
- TMSB10 (thymosin beta 10)
- HSPA5 (heat shock protein family A (Hsp70) member 5)
- IGFBP3 (insulin like growth factor binding protein 3)
- MT2A (metallothionein 2A)
- VIM (vimentin)
- NDRG1 (N-myc downstream regulated 1)
- RPL23 (ribosomal protein L23)
- FTL (ferritin light chain)
- TIMP3 (TIMP metallopeptidase inhibitor 3)
- EGFR (epidermal growth factor receptor)
- HLA-A (major histocompatibility complex, class I, A)
- COL6A3 (collagen type VI alpha 3 chain)
- IGFBP5 (insulin like growth factor binding protein 5)
- RACK1 (receptor for activated C kinase 1)
- CALD1 (caldesmon 1)
- RPL37A (ribosomal protein L37a)
- RPS19 (ribosomal protein S19)
- RPL35A (ribosomal protein L35a)
- PDE4D (phosphodiesterase 4D)
- NALF1 (NALCN channel auxiliary factor 1)
- ZSWIM6 (zinc finger SWIM-type containing 6)
- CADM1 (cell adhesion molecule 1)
- B2M (beta-2-microglobulin)
- RPL9 (ribosomal protein L9)
- SERPINE1 (serpin family E member 1)
- EGR1 (early growth response 1)
- RPS8 (ribosomal protein S8)
- VCL (vinculin)
- BACE2 (beta-secretase 2)
- GBE1 (1,4-alpha-glucan branching enzyme 1)
- TIMP1 (TIMP metallopeptidase inhibitor 1)
- HYCC1 (hyccin PI4KA lipid kinase complex subunit 1)
- TPT1 (tumor protein, translationally-controlled 1)
- TPI1 (triosephosphate isomerase 1)
- HILPDA (hypoxia inducible lipid droplet associated)
- LGALS1 (galectin 1)
- ERO1A (endoplasmic reticulum oxidoreductase 1 alpha)
- INTS6 (integrator complex subunit 6)
- RPL12 (ribosomal protein L12)
- RPL11 (ribosomal protein L11)
- GNPDA1 (glucosamine-6-phosphate deaminase 1)
- RPS3 (ribosomal protein S3)
- KCNMA1 (potassium calcium-activated channel subfamily M alpha 1)
- SQSTM1 (sequestosome 1)
- ENO2 (enolase 2)
- RPS4X (ribosomal protein S4 X-linked)
- STC1 (stanniocalcin 1)
- SLC2A1 (solute carrier family 2 member 1)
- CEMIP (cell migration inducing hyaluronidase 1)
- HNRNPH1 (heterogeneous nuclear ribonucleoprotein H1)
- EEF2 (eukaryotic translation elongation factor 2)
- RPL18 (ribosomal protein L18)
- RPS5 (ribosomal protein S5)
- INSIG2 (insulin induced gene 2)
- RPS12 (ribosomal protein S12)
- RPS27 (ribosomal protein S27)
- TRA2A (transformer 2 alpha homolog)
- PTMA (prothymosin alpha)
- RPLP0 (ribosomal protein lateral stalk subunit P0)
- RPS14 (ribosomal protein S14)
- RPL37 (ribosomal protein L37)
- PTPRF (protein tyrosine phosphatase receptor type F)
- RPS17 (ribosomal protein S17)
- HMGA2 (high mobility group AT-hook 2)
- HMGA1 (high mobility group AT-hook 1)
- SEC61G (SEC61 translocon subunit gamma)
- FNDC3B (fibronectin type III domain containing 3B)
- DHRSX (dehydrogenase/reductase X-linked)
- RPL35 (ribosomal protein L35)
- SEM1 (SEM1 26S proteasome subunit)
- SEC61A1 (SEC61 translocon subunit alpha 1)
- RPL34 (ribosomal protein L34)
- PPP1R15A (protein phosphatase 1 regulatory subunit 15A)
- BSG (basigin (Ok blood group))
- SON (SON DNA and RNA binding protein)
- NAP1L1 (nucleosome assembly protein 1 like 1)
- TGFBI (transforming growth factor beta induced)
- LOX (lysyl oxidase)
- AEBP2 (AE binding protein 2)
- KDM4B (lysine demethylase 4B)
- ARIH1 (ariadne RBR E3 ubiquitin protein ligase 1)
- PICALM (phosphatidylinositol binding clathrin assembly protein)
- RABGEF1 (RAB guanine nucleotide exchange factor 1)
- RPL36 (ribosomal protein L36)
- RPLP1 (ribosomal protein lateral stalk subunit P1)
- EDIL3 (EGF like and discoidin domains 3)
- GPRC5A (G protein-coupled receptor class C group 5 member A)
- SCFD1 (sec1 family domain containing 1)
- FAM162A (family with sequence similarity 162 member A)
- FSCN1 (fascin actin-bundling protein 1)
- PFKP (phosphofructokinase, platelet)
- SLC16A3 (solute carrier family 16 member 3)
- RPL4 (ribosomal protein L4)
- EEF1G (eukaryotic translation elongation factor 1 gamma)
- HDLBP (high density lipoprotein binding protein)
- ARHGAP22 (Rho GTPase activating protein 22)
- CLEC1B (C-type lectin domain family 1 member B)
- SLC2A13 (solute carrier family 2 member 13)
- RPS27A (ribosomal protein S27a)
- CBX3 (chromobox 3)

Decreased expression (100):
RTN4, ITGA2, NAMPT, CENPF, TOP2A, MKI67, MAP1B, NLGN1, DST, CANX, MSN, DGKD, TXNIP, LRRFIP1, RPS2, CENPE, HSP90B1, CD44, TPM4, NAV2, TXNRD1, SLC7A11, ASPM, NAV3, NPC1,
RNF216, APP, TPX2, ITGB1, ANKRD11, MAP4K4, SMC4, HSP90AB1, ZC3HAV1, ANKRD28, GSK3B, KPNB1, ZNF148, ERRFI1, NUCKS1, EXT1, HP1BP3, PABPC1, RFX8, NF1, GNG12, DCBLD2, XPO1, ANLN, DARS1,
UBE2R2, PMAIP1, MYH9, NIPBL, ANKRD17, CCDC88A, PTPRG, GCC2, NUMB, NRDC, SEPTIN7, TENM3, ATP13A3, GLG1, HNRNPU, UBE2H, SEMA3A, HNRNPA2B1, PTPN12, ACTR2, ANTXR2, DYNC1H1, COPB1, CKAP5, SNX13,
USP34, SMURF2, PHF14, AKAP13, PTK2, KIF2C, TLN1, SCAF11, MCTP2, MAP3K20, ARHGAP11A, ACTR3, CDC27, BTBD10, MIER1, TACC3, GPAT3, SMAD3, ELMO1, GOLGA4, PRR11, ADAM9, RAD21, KIF14, STK17A
